Organism: Homo sapiens
Source: Enrichr library LINCS L1000 Chem Pert
Set type: genes differentially expressed after treatment with a drug or compound
Resource: https://clue.io/

Up-regulated or higher (56):
AAK1, ABCA5, ABCE1, ADCYAP1, ADH5, AKR1C3, AOX1, APEH, APOA1, ATP5F1D, ATP5MG, BABAM2, CACTIN, CCND3, CCR1, CDH2, CFH, CLCC1, DCAF11, DNAH3, DPF2, EDAR, FAM135A, FAM234B, GYS1,
HTT, IDUA, IFT81, IL16, ITCH, ITGBL1, ITSN1, JPT2, KCND3, KIR3DL1, LAMB4, LHCGR, LOX, MAPKBP1, METTL4, MMP1, NALF2, NCOA3, NR4A2, PIM2, PSMB4, PSMD10, PTMA, PTPRC, PVR,
RAD51C, SGCB, SLC25A46, ST8SIA3, XPNPEP2, ZWINT

Down-regulated or lower (54):
BECN1, CD84, NCR3, BBS4, MAP2K2, DIAPH1, ATXN2, CCL22, ARL2BP, IL6ST, APPBP2, BABAM2, CDKL5, ABR, AMZ2, OXCT1, ITGB5, DSN1, ATP5MJ, TSPAN3, USP6NL, MTERF3, ASB1, PRR7, ALMS1,
MYO10, AAK1, DENR, CELSR3, DNM3, CCL8, HROB, DAXX, ANXA11, RPN1, NUSAP1, MVB12B, C2CD2, MTMR7, PSME2, RNH1, GPATCH3, EPB41L2, PPP1R17, DYRK1B, CDH18, STAT5B, NRAS, CDC16, BCAT2,
MEIS3P1, GDI2, CUL9, NENF

Set: CPC006 PC3 6H-BRD-K71726959-122.55
